SFT2D1
Homo sapiens, CM4AI KOLF21J CRISPRi Gene Perturbation Atlas, Harmonizome

Up-regulated genes (281):
ABCB1, ACADL, ACAN, ACER3, ACSBG2, ACYP1, ADAD2, ADAP1, ADCK1, AFF4, AGAP2, AIM2, AKR7A3, AMBP, ANGPTL7, ANKRD30A, ANXA13, APOH, APOL6, AQP7, ARMCX5, ARMH2, ART1, ASB12, ATP6V0A2,
BABAM1, BAG6, BIRC3, BTC, C10orf67, C17orf107, C1D, C1QTNF9B, C8orf74, CABP4, CAGE1, CALHM1, CALHM6, CAPN14, CARD6, CCDC78, CCL18, CCR9, CD1D, CD70, CDH13, CDH17, CDH19, CDH22, CDSN,
CEBPA, CEL, CFB, CHL1, CHTF8, CIMIP2B, CIMIP5, CKS2, CLDN34, CLDN9, CLEC6A, CLNK, CNDP1, COLEC10, COPS7A, CORT, CRB3, CRCP, CRTAM, CSF1R, CST6, CXCR5, CYCS, CYLD, CYP3A4,
CYP4Z1, DACH1, DDC, DEPP1, DNAJC5B, DRD4, DUSP29, ECEL1, EEF1D, EMILIN1, EPHA3, EPHA5, EPRS1, ETFBKMT, F2RL2, FAM107B, FAM53B, FANCD2, FERMT1, FGFBP2, FKBP1C, GABRA4, GABRR2, GC, GET3,
GFY, GIPR, GLRA3, GML, GNAT2, GOLGA8J, GPR149, GPR162, GPR83, GRAP, GRAP2, H3-7, HBG2, HES3, HLA-G, HMGCS2, HSD17B13, IGSF10, IKBIP, IL17REL, IL18R1, IL40, INPP5F, KCNJ5, KCNK9,
KCNS2, KCTD14, KDELR1, KIAA1755, KIRREL1, KISS1, KLF1, KLHDC9, KREMEN1, KRTAP13-4, LDB2, LDHC, LMO1, LOC124902694, LOX, LRRC26, LTC4S, LTF, MACROD1, MAGED4, MAZ, MCCD1, MDGA2, MORC1, MPZL2,
MR1, MRPS23, MS4A13, MSR1, MVD, NBDY, NCLN, NLRP6, NOL3, NPIPA2, NR1H2, NRG1, NUDT4B, OAS3, OR11A1, OVOL1, P2RX4, PALD1, PCDHB4, PCDHGA4, PCDHGB6, PCED1B, PCF11, PCP4L1, PFKFB3,
PHOX2A, PLA2R1, PLAU, PLCD3, PLEKHG7, PLN, POLR1B, POTEG, PRCD, PRR11, PRSS55, PTBP1, PTCRA, QRFP, QSER1, RAB11FIP1, RAB44, RAB5C, RASAL3, RERGL, RGCC, RHAG, RNF17, ROBO4, ROM1,
RREB1, S100G, SACK1E, SATB1, SCRG1, SCYL3, SERPINA5, SHC4, SHE, SHISA3, SLC20A1, SLC25A34, SLC36A3, SLC39A4, SLC46A3, SLC67A1, SLITRK1, SOSTDC1, SOX30, SPAAR, SPATA25, SPMIP10, STAB1, STING1, STOML1,
SVOP, SVOPL, TAOK3, TAS1R1, TAS2R50, TBC1D23, TCP1, TCP11X2, TEAD4, TEX46, TF, TIE1, TLDC2, TM9SF4, TMEM100, TMEM176A, TMEM235, TMEM266, TMPRSS12, TNFAIP3, TOP6BL, TP53INP2, TPH1, TPM1, TPPP,
TRAF2, TRIAP1, TRIM73, TRIM74, TRPV4, TSPAN11, TSPAN8, TTC29, TTC9B, TUBAL3, UBE2L6, UTP15, VWC2L, WDR11, WDR83, WNT16, ZAR1L, ZC2HC1B, ZCCHC18, ZDHHC3, ZIC1, ZMYND10, ZNF207, ZNF281, ZNF354A,
ZNF41, ZNF487, ZNF578, ZNF660-ZNF197, ZNF672, ZRANB1
